Organism: Homo sapiens
Source: Harmonizome dataset Tahoe Therapeutics Tahoe 100M Perturbation Atlas
Set type: drug perturbation
Association: gene-drug perturbation associations by differential expression of gene following drug perturbation
Measurement: gene expression by RNA-seq

Increased expression (100):
- MYH9 (myosin heavy chain 9)
- SCD (stearoyl-CoA desaturase)
- FLNB (filamin B)
- GPRC5A (G protein-coupled receptor class C group 5 member A)
- TRIO (trio Rho guanine nucleotide exchange factor)
- MSN (moesin)
- CLU (clusterin)
- ENO1 (enolase 1)
- SMAD3 (SMAD family member 3)
- MYOF (myoferlin)
- CEMIP (cell migration inducing hyaluronidase 1)
- PGK1 (phosphoglycerate kinase 1)
- MEF2A (myocyte enhancer factor 2A)
- PLEC (plectin)
- TGM2 (transglutaminase 2)
- NDRG1 (N-myc downstream regulated 1)
- PCBP2 (poly(rC) binding protein 2)
- TPM3 (tropomyosin 3)
- KRT17 (keratin 17)
- HSP90AB1 (heat shock protein 90 alpha family class B member 1)
- MCL1 (MCL1 apoptosis regulator, BCL2 family member)
- SLC2A1 (solute carrier family 2 member 1)
- CTNND1 (catenin delta 1)
- KIAA1217 (KIAA1217)
- MTSS1 (MTSS I-BAR domain containing 1)
- KRT6A (keratin 6A)
- NCOR2 (nuclear receptor corepressor 2)
- NFATC2 (nuclear factor of activated T cells 2)
- SLC5A3 (solute carrier family 5 member 3)
- DHFR (dihydrofolate reductase)
- KMT2E (lysine methyltransferase 2E (inactive))
- LMNA (lamin A/C)
- APLP2 (amyloid beta precursor like protein 2)
- DHRS3 (dehydrogenase/reductase 3)
- MBNL2 (muscleblind like splicing regulator 2)
- APP (amyloid beta precursor protein)
- RPL3 (ribosomal protein L3)
- NPM1 (nucleophosmin 1)
- RERE (arginine-glutamic acid dipeptide repeats)
- FLNA (filamin A)
- RICTOR (RPTOR independent companion of MTOR complex 2)
- PRELID2 (PRELI domain containing 2)
- FN1 (fibronectin 1)
- EEF2 (eukaryotic translation elongation factor 2)
- STC1 (stanniocalcin 1)
- CUL4B (cullin 4B)
- FNDC3B (fibronectin type III domain containing 3B)
- KTN1 (kinectin 1)
- BCL2L1 (BCL2 like 1)
- LOXL2 (lysyl oxidase like 2)
- PDK3 (pyruvate dehydrogenase kinase 3)
- RNF145 (ring finger protein 145)
- GOLGA4 (golgin A4)
- KDM6A (lysine demethylase 6A)
- CTNNA1 (catenin alpha 1)
- SEMA4B (semaphorin 4B)
- OGA (O-GlcNAcase)
- EPHA2 (EPH receptor A2)
- SEPTIN9 (septin 9)
- BHLHE40 (basic helix-loop-helix family member e40)
- ARRDC3 (arrestin domain containing 3)
- ESYT2 (extended synaptotagmin 2)
- SLK (STE20 like kinase)
- LDHA (lactate dehydrogenase A)
- CAMK2D (calcium/calmodulin dependent protein kinase II delta)
- RPS18 (ribosomal protein S18)
- MBNL1 (muscleblind like splicing regulator 1)
- CD46 (CD46 molecule)
- RNF19B (ring finger protein 19B)
- EZR (ezrin)
- AKAP13 (A-kinase anchoring protein 13)
- MEGF6 (multiple EGF like domains 6)
- ANXA11 (annexin A11)
- SH3PXD2A (SH3 and PX domains 2A)
- ITCH (itchy E3 ubiquitin protein ligase)
- SMG1 (SMG1 nonsense mediated mRNA decay associated PI3K related kinase)
- CEP250 (centrosomal protein 250)
- HNRNPA1 (heterogeneous nuclear ribonucleoprotein A1)
- HELZ (helicase with zinc finger)
- KRT14 (keratin 14)
- PDLIM1 (PDZ and LIM domain 1)
- KRT5 (keratin 5)
- NAB1 (NGFI-A binding protein 1)
- TNIP1 (TNFAIP3 interacting protein 1)
- LAMA5 (laminin subunit alpha 5)
- INSIG2 (insulin induced gene 2)
- POLR2A (RNA polymerase II subunit A)
- CD9 (CD9 molecule)
- ZNF292 (zinc finger protein 292)
- LUZP1 (leucine zipper protein 1)
- YBX1 (Y-box binding protein 1)
- SOX13 (SRY-box transcription factor 13)
- ARHGAP5 (Rho GTPase activating protein 5)
- DLGAP4 (DLG associated protein 4)
- ANXA2 (annexin A2)
- POTEF (POTE ankyrin domain family member F)
- LGR4 (leucine rich repeat containing G protein-coupled receptor 4)
- ADM (adrenomedullin)
- KIF16B (kinesin family member 16B)
- ANKH (ANKH inorganic pyrophosphate transport regulator)

Decreased expression (100):
TIMP3 CD55 IL1RAPL1 DPYD HSPA5 GAPDH ALCAM SLC35F3 ADAMTS6 ABI3BP TPT1 PDE4D ZC3HAV1 HERC4 MECOM IGF2 ANO1 HMGA2 FUT8 TMSB10 HM13 PALLD SULF2 S100A10 KCNMA1
RPS21 RIGI EGFR AHNAK EIF4G3 FNDC3A PRSS23 INTS6 HLA-B RPLP1 RPS6 RABGAP1L RPS8 EIF2S2 DDX60L EXOC6B RPLP2 SAMD9 SLC38A2 ZMYND8 RPL35A PDLIM5 IARS1 AGMO RPS24
ZEB1 TRPC4AP RPL34 WARS1 ZRANB2 RASAL2 SLCO1B3-SLCO1B7 CDH11 SP100 RPS25 ARPC5 MBOAT2 UGGT2 DGKH MTAP THBD SPINK5 ACTG1 BRIP1 TMSB4X RPL37A ITGBL1 GRB10 UTRN ARPC2
PHLDB2 SH3BGRL3 SOX5 VDAC1 KLF12 TXNRD1 PODXL RPL30 DDX60 SULF1 NT5C2 RPL23 ITFG1 CDK6 MAP1LC3B VTI1A INPP4B CDR2 PDIA3 THSD4 PARP14 CNTNAP3 RRBP1 N4BP2L2 OXR1

Gene list: Methotrexate_Hs 766T
Methotrexate perturbation in Hs 766T cell line (Tahoe Therapeutics)
